Organism: Homo sapiens
Source: Harmonizome dataset LINCS L1000 CMAP Chemical Perturbation Consensus Signatures
Set type: small molecule perturbation
Association: gene-small molecule associations by differential expression of gene following small molecule perturbation
Measurement: gene expression by L1000 assay

Increased expression (4):
CASP10 TCTA TIMM17B NUDT9

Decreased expression (4):
- GABRB3 (gamma-aminobutyric acid type A receptor subunit beta3)
- PAK1 (p21 (RAC1) activated kinase 1)
- GSTZ1 (glutathione S-transferase zeta 1)
- NUP62CL (nucleoporin 62 C-terminal like)

Gene list: SM-406
